BRD-K60743396
Homo sapiens, Harmonizome dataset LINCS L1000 CMAP Chemical Perturbation Consensus Signatures

Set type: small molecule perturbation
Association: gene-small molecule associations by differential expression of gene following small molecule perturbation
Measurement: gene expression by L1000 assay

Increased expression (237):
DUSP6 AVL9 ANKS1A SEC14L1 RND3 SFSWAP IER3 ZFP36 MED1 PCDH17 IGF2BP2 LIMA1 MAPK9 SOX17 GNG12 NOLC1 HOXB6 TNC JUN MCAM S100A6 GNL2 SPRY1 IGF2R TBCB
ETV5 CCND3 FAM131A PXN PFN1 GDF10 COL6A1 IL11 BMS1 HSP90AB1 UBAP2L ZNF154 ABL2 MMP26 STX18 SPG7 TMEM120B PARL GPR20 MCM2 DCHS2 FNDC3B RAB7A SLC25A24 HELZ
FTSJ1 DLG1 CTSL CD63 USP10 ETV1 TMEM204 KISS1 PTPN12 STAT6 ERC1 TP53BP2 PUM1 PGS1 SYT13 ENAH DUSP14 SCAF8 OR2F1 HMGA2 LPP SLC2A6 VSTM4 FADD DYNC1LI2
KIF3B YEATS2 AHCYL1 STAB1 STK17A DSG3 CHERP ARHGEF40 FOSL1 PUS1 GATAD2A SRSF4 SKAP1 NEK11 PAFAH1B1 SPRY2 SPRY4 FGF9 MYC CNIH3 PFDN2 HEY2 KLK7 SERPINE1 FHL2
EIF2B5 INPP1 UBXN7 NFE2L3 FOXF1 LIMS3 GEM TFPI CSNK1E CDK20 KCNH6 KIAA0040 FAM107A PCDHA3 CAPN2 PTH2R COQ9 MAGEF1 HTATSF1 HGF SLC39A2 NLRP1 KRT18 TNFRSF25 ADGRA2
C2CD3 PAK2 DUSP5 FBXW4P1 PPRC1 KRT75 PROM1 TEAD3 ABLIM3 OGFOD1 TRIO KLF6 PSG9 CLIP1 EIF4A2 TUT4 LARP4B SLFN12 KLC1 ATP1B1 CCL21 CD248 DEFB4A WWC3 ATP13A3
DHX38 AHNAK FNBP4 TMEM143 TNFAIP1 OGDHL MBTPS1 TMEM43 EMP1 BRD7 STX6 FLII AKAP12 ARL4C SEPTIN9 GMEB2 ZNF217 MYOF PIK3R4 IL3 DNAH2 C1QL1 SPARCL1 CEP170 PDPR
PDS5A CBLN1 ITPR3 TCEA2 MLEC PNMA8A COL1A1 MECOM KLK8 KRT1 ESYT1 FGF18 COPB2 SMAGP ZNF814 PPP2CB ACVR1 FGFR1 TCERG1 OPA1 IL12RB1 PSMD5 RRAD ATP2B4 WIZ
GOLIM4 RGL2 DDR2 GGA3 CTNNA1 PRKY RNF4 HIP1 ERBB3 MSX1 SERPINB1 STAT5A LIMS1 GSTK1 HLA-B PCDHGB6 ANO1 TNS2 TFPI2 SMC3 HADHB PDE1C DDX19A PHC2 ARMCX2
NOL10 VIM NALF1 CCL2 DHX9 NELFA SCGB2A1 CSPG4 ADCYAP1R1 IFNA6 OR2C1 NES

Decreased expression (197):
PYCR1, TMEM184C, P2RX2, USP46, LIN7A, RWDD2A, ZFX, JTB, NDC1, RABGAP1L, CENPA, HOXB13, COCH, TREM1, GPR32, CC2D2B, PSPH, AP3S1, MYT1L, SNCA, RIBC2, PARP16, ZNF37BP, GCHFR, CTPS2,
SETMAR, RWDD2B, DEDD, CEP290, HERC5, ADI1, PPP2R3C, WDR41, MED7, CENPM, GMDS, CROT, BMP8A, ORC5, KDELR2, SNX11, KIF18A, DOLPP1, POLR2D, CCDC186, ATP8A1, FAM53B, CCDC88C, PRELP, MYO5C,
ELP5, FBXO5, GOLT1B, KCNAB1, BTD, TMEM45A, WDR25, SCAMP2, SLC2A8, INTS6, STX17, SKA1, PGM3, CDCA3, CWH43, PIP5K1B, BLM, C2orf72, SESN1, STIL, MYD88, MLLT3, KPNA5, COQ2, CD177,
H1-0, GTF3A, ASMT, CKAP2, ZFP64, RECQL4, GCAT, CPLX2, ZNF177, AGPAT3, C9orf40, PALS1, OMD, MACIR, MGAT4A, PRKCZ, NHEJ1, SP4, ETAA1, MIR600HG, ZC3H14, DLEU1, RAD54B, PSMA6, SLITRK5,
AVPI1, CHMP4A, PSMA4, AKAP3, TIPIN, MST1R, ZBTB7C, DBF4, ZBED1, PIAS2, PIK3R1, ACADSB, MPP1, COMP, CGGBP1, SWAP70, DNAJB12, ALDH3A2, SEMA6C, SKP2, PLA2G10, RXRA, FECH, CCN5, NECAB2,
CYP20A1, F11R, KIF15, NPL, SIDT1, APOC2, PMS2P5, KITLG, FBRS, RAD51, MKRN2, CMPK1, HOXA1, RLIG1, ZNF16, SPR, ZNF117, RNASEL, FLRT2, S100P, GNMT, CDC25C, BORA, TUBD1, MIA3,
DTWD1, DRG2, MIOS, APH1B, SOCS2, HMMR, MLH3, CCDC6, DCXR, PIGB, ITPKA, SBNO1, UBP1, IZUMO4, AAGAB, RPL10L, DRG1, NSL1, SMG7, CLIC3, NADK, TXN2, BCAS1, PKMYT1, CEP135,
SLC25A23, VRK3, OASL, OIP5, FGFR3, COL11A1, CLPB, PIN1P1, CRISP2, SLC39A9, ACOT9, NSUN3, ALG12, MBNL3, EIF2AK2, SLC25A46, OXSM, GPR6, TESK2, TMED3, STAG3, FAM162A
